Gene set: CPC001 VCAP 24H-gbr 13069 dihydrochloride-10.0
Species: Homo sapiens
Database: Enrichr library LINCS L1000 Chem Pert
Set type: genes differentially expressed after treatment with a drug or compound
Resource: https://clue.io/

Up-regulated or higher (9):
- STK10 (serine/threonine kinase 10)
- AURKA (aurora kinase A)
- ASGR2 (asialoglycoprotein receptor 2)
- DSG2 (desmoglein 2)
- CACYBP (calcyclin binding protein)
- CYP2A7 (cytochrome P450 family 2 subfamily A member 7)
- ADCY2 (adenylate cyclase 2)
- RAI14 (retinoic acid induced 14)
- NUDT21 (nudix hydrolase 21)

Down-regulated or lower (8):
DPT, PLSCR2, PRKCI, AASS, MAP2K3, NFKBIE, DOCK9, PLEKHH3
